Organism: Homo sapiens
Source: Enrichr library Sciplex Drug Perturbation Signatures 2025
Set type: genes differentially expressed after treatment with a drug or compound
Resource: https://jaspar.elixir.no/

Up-regulated or higher (500):
DGKD, DNM3, SKAP2, RPL28, EVI5, CD81, URB1, GLCE, RPL31, ATP2B1, FRK, RBM20, RPL29, NHS, SCN9A, EVA1C, MIB1, ABTB2, H1-10, AKR1B1, DOCK5, BFAR, AHNAK, SLC38A10, SLC23A1,
P4HB, MYCBP2, ATP6V0D1, SEZ6L2, ITM2B, CHST11, CMTM8, RORA, GDA, UBC, RPLP2, MFGE8, PROC, MYO9A, SLC12A6, CAMK1D, WNT7B, WDFY1, NRP2, SDK1, PCM1, NPTXR, AXL, SSR4, PDE4B,
SFTPA2, ARHGAP9, ANXA4, RNFT2, APMAP, EML4, LRRFIP1, DHCR7, SEL1L, FAR1, ATP2C1, ABL2, DAPK1, NUFIP2, TNFSF9, SPTBN1, ALPK2, MYH10, VCL, SFMBT2, RPL37, PHF21B, CDC50A, UBE2H, S100A6,
PUM1, MAP2K5, DKK1, IGF1R, DSPP, ERLIN2, AGTPBP1, ZMYND8, FGF13, MACF1, HIF1A, SDK2, GGCX, TLN1, FLNA, SOAT1, FGD6, UBB, RAPGEF2, SLC8A1, ALCAM, PRAG1, CD44, DCBLD2, GRIN2D,
FAM13B, FRAS1, NFIA, PDXK, MAGED1, IL6ST, LHFPL2, FSTL3, SHROOM3, PLEKHA5, PARD3, EGFR, DST, ARHGAP18, METRN, SLC38A2, CADM1, P3H4, RPL23A, FGFR1, CTIF, EIF4G1, ENOX1, MYO1B, F5,
EDA, SH3RF1, PREPL, PTGS2, WDR41, COPA, LIN7A, TJP1, AKAP13, SEMA6B, SSR1, DPYSL5, KRT8, PIGM, MMAB, AMN1, RACK1, ITGB1, RPS3, RPS23, UBR5, HIVEP3, HADHA, PTBP3, PRICKLE2,
F2R, SLC27A2, PLD3, ZFP36L1, GPX2, CCDC47, PRR14L, MEIS2, GLIS3, LAMB1, RPL38, KIF2A, AQP3, WWC1, CHD4, KRT18, DCLK2, TAX1BP1, MAP1B, ENO1, MRPS15, BLVRB, THSD4, SH3PXD2B, PLEKHB2,
ACTG1, TESC, AP1S3, CHGB, USP9X, SEC62, GALNT6, ESRRG, DAD1, ARHGAP35, MEGF8, USP40, CXXC1, MYH14, CCNYL1, PAPSS2, TGIF1, DLGAP4, PPARG, ABLIM1, FMN1, ANKRD6, GRB2, CATSPER2, NR5A2,
PIAS1, ITGA6, MYL12A, DDX1, KTN1, UBE2E2, ADNP, RPS27, BMERB1, RPS14, MTUS1, PLEC, TOR1AIP2, RAB11FIP1, POLR2L, TMBIM6, PXDN, PPP3CA, CD70, PRDX1, MACROD2, SLC44A5, ITGAV, HSPA5, ITFG1,
FAM107B, MICU1, DRAP1, TGOLN2, CYP24A1, GALNT1, SERPINE1, VDAC2, PTPRJ, ADCY9, MLEC, ADGRG6, PUDP, TMSB10, ANXA1, RPS16, SLC35D4, RPS2, CLPTM1, MKNK2, RBMS2, RPL37A, SWI5, ITGA5, UBL4A,
KRT19, GTF2IRD1, SYT1, PDK4, GALNT2, BCAP31, RAB31, RERE, DOCK4, ZNF217, ACTN1, PPM1H, LARP1, NUCB1, RNF111, HIP1, CRIM1, RPL10A, IQGAP1, VEZT, MECOM, GPRC5A, SCD, PSMA1, NR6A1,
BCL2L1, ACSL4, RPLP0, ASCC1, PHLDB2, TAC4, NCOA7, UBA1, CACNG7, LIMA1, CARMIL1, MFSD12, ABCA3, APLP2, CXADR, ARL15, TMEM108, CLCN3, RPL5, YWHAB, SLC2A13, ROBO1, STRBP, MARCKS, RPL15,
CPM, SPATS2L, FGGY, SND1, TPR, LIMCH1, VWA8, SLIT3, UBE2R2, SEMA3C, RTN4, MORC4, FNDC3B, ELOVL1, EGFL7, SAMD4A, TRIM2, RIMS2, MAP3K8, GPCPD1, EDEM3, CAPZA2, BNIP3L, EPAS1, CEMIP2,
TMTC2, SERTAD2, CNN2, RSPO3, COL4A6, TAF7, MARCHF9, INHBB, ATP8B1, PHF20, ZNF281, EXT1, CCDC88A, LDHA, SLC16A3, SLC7A2, IMMP2L, ADAM9, ARID5B, RPS18, RPS8, PCSK5, VMP1, GDPD5, THEM4,
PRCC, PTPRF, LMTK3, ITGA3, PRKD2, IRF3, KDM5B, CYB5B, CFAP44, ATP6V0A1, RPL18, PLOD2, SLC38A7, EHD2, ERC2, TENM3, RHOQ, UBR4, EIF4G3, TFPI2, PPM1L, CD151, NBEA, ECE1, PCED1B,
UNC13A, MAVS, HM13, HDAC8, TPI1, FBN2, ACTN4, CTSB, CLSTN1, TFCP2L1, STIM1, KCNH7, ATP1B1, UACA, MRPL13, LYST, APLP1, ITPR2, NRDC, ADAM10, LXN, AUTS2, SLTM, PDE8B, ATP6AP1,
LTBP1, SMAD5, PBX1, DENND1A, EIF2B3, RABGAP1L, LAMA5, ERGIC1, TAGLN2, ZFC3H1, VPS53, DCBLD1, GDPD1, BBS9, EML6, MUSK, FGD4, NXN, CMTM6, GLS2, MBOAT7, HDAC9, CLU, RAB3B, TGM2,
SLC1A5, HOOK2, UTRN, FOXP1, GSTP1, PRKCSH, TIMP2, STXBP5, MBD5, ZKSCAN1, TNS4, ELOVL6, BABAM2, CTSD, RTN2, SAMHD1, EDEM2, POTEF, MYO1E, SMYD3, LAMP2, ATF7IP, SAMD12, HSPB1, PDIA3,
MBNL1, SERINC5, RPL23, PKM, POFUT3, SLFN5, SBF2, RPLP1, BORCS5, HLA-A, VAT1, SNX6, RPS6, SPTAN1, PDZD8, PPCDC, FAT1, RPS17, RTN4RL2, CAVIN1, COA1, CPEB4, BSG, COL5A2, LGR4,
CUX1, RDX, SLMAP, RAD51B, SLC35E3, TGFB1, PCNX2, SMG7, APBB2, CALR, PRSS23, RAI14, CDK6, TANC2, TMCC1, RTN3, METAP2, MGAT5, RALGAPA2, GALNT10, ENAH, EXTL3, PCLO, KLHL29, PIKFYVE

Down-regulated or lower (499):
AAGAB, ABCC1, ABCC2, ABCC3, ACACA, ACBD3, ACTR3, ADAMTS10, ADCY8, AGAP1, AGO3, AHI1, AKAP10, AKR1B10, AKR1C3, ALDH1A1, ALDH2, ALDH3A1, ALDH3B1, ANAPC5, ANKRD11, ANTXR1, APPBP2, ARFGEF1, ARFGEF2,
ARHGAP11B, ARID1A, ARID1B, ARID2, ARIH1, ARMH3, ASAP1, ASH1L, ASPH, ASPM, ASXL1, ATG7, ATM, ATXN2, ATXN3, AVEN, B4GALT1, BAIAP2L1, BAZ1B, BAZ2B, BCAS3, BCL2L13, BCL9L, BIRC6, BMPR1B,
BOD1L1, BPTF, BRCA1, BRI3BP, BRIP1, BTBD7, CA12, CACNA1D, CACNA2D1, CAPNS1, CCDC138, CDC123, CDC27, CDK5RAP2, CDR2, CELF1, CENPE, CENPF, CENPP, CEP128, CERS6, CFH, CFLAR, CHCHD3, CHD3,
CHD6, CHFR, CKAP5, CLIP1, CMSS1, CNTN1, CNTNAP3, CNTNAP3B, COPS3, CP, CPEB2, CPLANE1, CPLX2, CREBBP, CSDE1, CSE1L, CSGALNACT1, CSNK2A2, CTBP2, CYP4F3, CYRIB, DDX46, DDX56, DDX6, DENND4C,
DENND5B, DHDDS, DHRS3, DIAPH2, DLG5, DNA2, DNAJC7, DNM1, DSTN, ECI1, ECPAS, EEF1D, EFTUD2, EGLN1, EHBP1, ELF2, ENOSF1, EP400, EPB41L1, EPS15, EPS8, ERBIN, ERC1, ERRFI1, ESF1,
ESYT2, ETFA, EXO1, EXOC6, EZR, FAF1, FAM168B, FAM177A1, FAM193A, FAM222B, FANCI, FANCL, FBL, FBXL17, FBXO17, FBXW4, FBXW7, FCHSD2, FDPS, FILIP1, FN1, FOSL1, FOXK1, FTL, FTO,
FYCO1, GAPDH, GARRE1, GBE1, GCLC, GCLM, GCNT2, GEN1, GFPT1, GIGYF2, GMDS, GMPS, GNB1, GNE, GOSR1, GPATCH8, GPC6, GPRIN3, GRAMD1B, GSR, GTF2I, GULP1, HDGF, HEATR5B, HECTD4,
HECW1, HERC2, HIPK3, HMGCS1, HNRNPU, HSP90AA1, HSPA9, HSPD1, IARS1, IBTK, ICE1, IDE, IGF2BP3, IGFBP4, IGSF1, IGSF11, IMMT, IPO7, IPO9, IRS2, ITGB5, JMJD1C, KANSL1, KAT6B, KDM3B,
KHDC4, KHSRP, KIAA0232, KLF5, KLHL42, KMT2E, KMT5B, KPNB1, KRT7, KRT81, KYNU, LARGE1, LATS1, LDLR, LGALS12, LIMS1, LMNA, LONP2, LPGAT1, LPP, LRIF1, LRMDA, LRP6, LRP8, LRRC23,
LRRK2, MAML3, MAP3K2, MAP3K21, MAP7, MAPK6, MARCHF6, MARCHF7, MCM4, MCM8, MCU, MDM2, MED13, MED13L, MEGF9, METTL16, MGLL, MGST1, MIS18BP1, MKI67, MLPH, MLXIP, MPG, MPHOSPH9, MPP3,
MPZL1, MSI2, MUC5AC, MUC5B, MYO10, MYO18A, MYO5C, MYOF, N4BP2L2, NAA25, NAMPT, NAP1L1, NBAS, NCAPG2, NCOA1, NCOA6, NCOR1, NEDD4, NEIL3, NFE2L2, NFX1, NGLY1, NINL, NIPBL, NLK,
NOP58, NOSTRIN, NPLOC4, NR3C1, NRG1, NSD1, NSD2, NSUN6, NUCKS1, NUP153, NUP160, NUP214, NUP98, OLA1, OPA3, OPHN1, OSBPL10, OSGIN2, PA2G4, PACS1, PACSIN2, PAFAH1B1, PAN3, PANK2, PAPPA,
PATJ, PAWR, PCDH9, PCDHB16, PCNX1, PDE10A, PDE4D, PDE7A, PDE8A, PDS5A, PDXDC1, PER2, PHACTR2, PHACTR4, PHC3, PHF21A, PHGDH, PHKA2, PHKB, PHLPP1, PITPNA, PLCB1, PLEKHA6, PLEKHA7, PMEPA1,
POC1B, POLA1, POLK, POLR2A, PPP2R5A, PPP2R5E, PPP4R3B, PPP6R3, PRC1, PRKDC, PRKRIP1, PRPF8, PRR11, PRRC2B, PSEN1, PSMD11, PSME4, PTGR1, PTK2, PTP4A2, PTPN12, PTPN2, PTPRA, PTPRM, PUM2,
PUS7, PYGB, R3HDM1, RAB10, RAB6A, RABGAP1, RABL6, RAP1GAP2, RBFOX3, RBL1, RBM39, RBM6, RCC1L, RFWD3, RHPN2, RICTOR, RIN2, RIOK3, RNF19A, RNF213, RPAP2, RPS19, RSRC1, SCAF11, SCAF8,
SEC31A, SET, SETBP1, SETD5, SH2D4A, SH3D19, SH3RF2, SHANK2, SHLD2, SIPA1L3, SKA2, SKIL, SLC12A2, SLC22A3, SLC25A21, SLC25A43, SLC35B4, SLC39A11, SLC3A2, SLC7A11, SLC7A5, SMAD3, SMARCC1, SMC4, SMC5,
SMC6, SMG6, SMIM14, SMIM44, SNRNP70, SNRPD2, SON, SOS1, SP3, SPACA6, SPATS2, SPIDR, SPPL2A, SPPL3, SQSTM1, SRC, SRRM2, SRSF4, ST6GAL2, STAT5B, SUMF1, SVIL, SYNE1, TACC2, TAF1,
TAF3, TANC1, TANGO6, TAOK1, TBC1D8, TBCA, TBL1XR1, TCF12, TENT4A, TET3, TFCP2, TFDP2, TFPI, THSD7A, TIMELESS, TKT, TLK1, TLK2, TM4SF1, TM4SF20, TM4SF4, TMEM87A, TMOD3, TNPO1, TNRC6A,
TNRC6B, TNS3, TOP2A, TP53, TP63, TPX2, TRIM37, TRIP12, TRPM7, TUBA1B, TXNRD1, UBE2E1, UBE2G1, UBE3C, UBR3, UCK2, UGDH, UIMC1, UNC13B, UNK, URI1, USP3, USP34, USP47, USP54,
VCAN, VCP, VDAC1, VIM, WDR20, WDR62, WDR70, WNK1, WWOX, WWTR1, XPO1, YWHAE, YWHAQ, ZBTB20, ZCCHC7, ZDHHC17, ZFHX3, ZFR, ZNF207, ZNF518A, ZNF532, ZNF652, ZRANB3, ZSWIM6

Gene set: A549 ABEXINOSTAT 100NM 24H
